# BRD-A10715913_SULPIRIDE_VCAP_24.0_h_10.0_um

Organism: Homo sapiens
Source: Harmonizome dataset LINCS L1000 CMAP Signatures of Differentially Expressed Genes for Small Molecules
Set type: small molecule perturbation
Association: gene-small molecule associations by differential expression of gene following small molecule perturbation
Measurement: gene expression by L1000 assay

Increased expression (123):
- GPRASP1 (G protein-coupled receptor associated sorting protein 1)
- NELL2 (neural EGFL like 2)
- RAB31 (RAB31, member RAS oncogene family)
- CDH3 (cadherin 3)
- MPO (myeloperoxidase)
- DEGS1 (delta 4-desaturase, sphingolipid 1)
- CXCR4 (C-X-C motif chemokine receptor 4)
- ITGA4 (integrin subunit alpha 4)
- IFT57 (intraflagellar transport 57)
- INAVA (innate immunity activator)
- PNMA8A (PNMA family member 8A)
- IGLV2-23 (immunoglobulin lambda variable 2-23)
- PLP2 (proteolipid protein 2)
- IFI16 (interferon gamma inducible protein 16)
- OLFM4 (olfactomedin 4)
- ACTG2 (actin gamma 2, smooth muscle)
- RNASE2 (ribonuclease A family member 2)
- RNH1 (ribonuclease/angiogenin inhibitor 1)
- NR1H2 (nuclear receptor subfamily 1 group H member 2)
- ARHGDIB (Rho GDP dissociation inhibitor beta)
- RTN1 (reticulon 1)
- CCR2 (C-C motif chemokine receptor 2)
- PALLD (palladin, cytoskeletal associated protein)
- MEF2C (myocyte enhancer factor 2C)
- IGL (immunoglobulin lambda locus)
- FGL2 (fibrinogen like 2)
- CCND2 (cyclin D2)
- PLBD1 (phospholipase B domain containing 1)
- RCBTB2 (RCC1 and BTB domain containing protein 2)
- MEIS2 (Meis homeobox 2)
- PERP (p53 apoptosis effector related to PMP22)
- ARMCX1 (armadillo repeat containing X-linked 1)
- GALC (galactosylceramidase)
- RGCC (regulator of cell cycle)
- AMIGO2 (adhesion molecule with Ig like domain 2)
- MAGEB2 (MAGE family member B2)
- BUB1B (BUB1 mitotic checkpoint serine/threonine kinase B)
- TNFSF10 (TNF superfamily member 10)
- ANXA1 (annexin A1)
- BHLHE41 (basic helix-loop-helix family member e41)
- HOMER3 (homer scaffold protein 3)
- ZNF274 (zinc finger protein 274)
- MNDA (myeloid cell nuclear differentiation antigen)
- FHOD3 (formin homology 2 domain containing 3)
- HLA-DQA1 (major histocompatibility complex, class II, DQ alpha 1)
- ANXA2 (annexin A2)
- FILIP1L (filamin A interacting protein 1 like)
- H2AZ2 (H2A.Z variant histone 2)
- TLR4 (toll like receptor 4)
- SPAG4 (sperm associated antigen 4)
- IL2RG (interleukin 2 receptor subunit gamma)
- CYTIP (cytohesin 1 interacting protein)
- PRTN3 (proteinase 3)
- SLC47A1 (solute carrier family 47 member 1)
- ZFP36 (ZFP36 zinc finger CCCH-type)
- SUN1 (Sad1 and UNC84 domain containing 1)
- CSTA (cystatin A)
- WDR7 (WD repeat domain 7)
- CAPN2 (calpain 2)
- DIPK1A (divergent protein kinase domain 1A)
- FHL1 (four and a half LIM domains 1)
- MZB1 (marginal zone B and B1 cell specific protein)
- JUN (Jun proto-oncogene, AP-1 transcription factor subunit)
- PLN (phospholamban)
- ITGAM (integrin subunit alpha M)
- MDFIC (MyoD family inhibitor domain containing)
- FAM13A (family with sequence similarity 13 member A)
- LPAR6 (lysophosphatidic acid receptor 6)
- HOXB2 (homeobox B2)
- SLC7A7 (solute carrier family 7 member 7)
- CASP10 (caspase 10)
- QPCT (glutaminyl-peptide cyclotransferase)
- WASHC4 (WASH complex subunit 4)
- CRABP2 (cellular retinoic acid binding protein 2)
- ZFPM2 (zinc finger protein, FOG family member 2)
- ZNF331 (zinc finger protein 331)
- NIBAN1 (niban apoptosis regulator 1)
- HSP90B1 (heat shock protein 90 beta family member 1)
- IL27RA (interleukin 27 receptor subunit alpha)
- ADM (adrenomedullin)
- RAB27A (RAB27A, member RAS oncogene family)
- FZD1 (frizzled class receptor 1)
- 1060P11.3
- DDR1 (discoidin domain receptor tyrosine kinase 1)
- SCNN1A (sodium channel epithelial 1 subunit alpha)
- CD74 (CD74 molecule)
- COL4A5 (collagen type IV alpha 5 chain)
- CAV1 (caveolin 1)
- AQP3 (aquaporin 3 (Gill blood group))
- RGS5 (regulator of G protein signaling 5)
- UBE2L6 (ubiquitin conjugating enzyme E2 L6)
- NOX4 (NADPH oxidase 4)
- GUSBP11 (GUSB pseudogene 11)
- STC1 (stanniocalcin 1)
- TRIM2 (tripartite motif containing 2)
- COL4A6 (collagen type IV alpha 6 chain)
- CYBB (cytochrome b-245 beta chain)
- PECAM1 (platelet and endothelial cell adhesion molecule 1)
- DPYD (dihydropyrimidine dehydrogenase)
- RNASE6 (ribonuclease A family member 6)
- RNASE4 (ribonuclease A family member 4)
- ADA2 (adenosine deaminase 2)
- LCN2 (lipocalin 2)
- VEGFA (vascular endothelial growth factor A)
- PDLIM3 (PDZ and LIM domain 3)
- HLA-DPA1 (major histocompatibility complex, class II, DP alpha 1)
- CD44 (CD44 molecule (IN blood group))
- KRT13 (keratin 13)
- TGFA (transforming growth factor alpha)
- IGFBP5 (insulin like growth factor binding protein 5)
- ELANE (elastase, neutrophil expressed)
- MSMB (microseminoprotein beta)
- SULF1 (sulfatase 1)
- P3H2 (prolyl 3-hydroxylase 2)
- PXN (paxillin)
- TMEM158 (transmembrane protein 158)
- STX1A (syntaxin 1A)
- LYZ (lysozyme)
- TLN1 (talin 1)
- BLNK (B cell linker)
- CDH1 (cadherin 1)
- TPM2 (tropomyosin 2)
- TMEM255A (transmembrane protein 255A)

Decreased expression (61):
MARCKSL1, CLTC, QDPR, ABL1, RPS27L, UAP1, EIF5A, SCAND1, PPA1, ADAMTS1, SLC26A2, TPSAB1, SLC7A1, RCN2, MT1E, SCYL3, ASAH1, MT1X, PCSK6, GSTM3, PRKCZ, TSPAN3, SKP1, TSPAN13, ACLY,
ALDH18A1, CKS2, TM4SF1, CDKN2A, IGFBP4, GALNT1, FABP5, CCND1, ADIRF, PTP4A1, PHF20, DNAJC12, MAP4K4, CGA, MT1H, RPL37A, NDUFB1, PRDX6, RNASE1, RPS21, ALCAM, TIMM8B, KIFBP, AK4, MT1F,
MT1M, WSB2, CDKN3, PEBP1, HSD17B2, TPSB2, RPS11, SFTPA2, TIMM9, PON2, NGRN
